# Diclofenac-3.5 mg/kg in Corn Oil-Rat-Liver-1d

Organism: Rattus norvegicus
Source: Enrichr library DrugMatrix
Set type: genes differentially expressed in rat or human cells and tissues after a compound
Resource: https://ntp.niehs.nih.gov/drugmatrix/

Up-regulated or higher (312):
Abcb11, Abhd14b, Acaa2, Acadm, Acox2, Acp2, Acsl3, Acsl4, Acta2, Adamts1, Adamtsl4, Adi1, Adipor2, Adtrp, Ahcy, Akr1a1, Akr1d1, Akr7a3, Alad, Anapc5, Anpep, Apcs, Apoa1, Apoa2, Apoa5,
Asgr1, Tat, Atp1b1, Atp5f1d, Atp5mc1, Atp5mc3, Atp5pb, Atrn, Banf1, Bcas2, Bet1, Bkgd, Bsg, Btf3, C1qbp, C5l1, Ca3, Canx, Carhsp1, Cavin3, Ccdc47, Cd14, Cd63, Cd99l2, Cdc42,
Cdh1, Cdo1, Cdv3l1, Cideb, Clpx, Cmpk1, Col4a1, Copz1, Cp, Cpn1, Creg1, Crym, Csad, Ctsc, Cuta, Cxxc5, Cyb5a, Cycs, Cyp17a1, Cyp2c22, Cyp2c6, Cyp51, Dab2ip, Dcxr, Ddx27,
Ddx6, Decr1, Degs1, Depp1, Dhrs11, Dio1, Dmgdh, Dpagt1, Dpys, Dram2, Ebp, Eef2, Egln1, Enc1, Ephx1, Ephx2, Erlin1, Erp29, F10, Fads1, Fads2, Fah, Farsb, Fdft1, Fkbp1a,
Fmo5, Fn1, Ftcd, Gadd45gip1, Gamt, Gars1, Gc, Gck, Gda, Gdi2, Glyatl2, Golga7, Grpel1, Gsta2, Gstm1, Gsta3, Gstt3, Hadh, Hcfc1r1, Herpud1, Hexa, Hhex, Hmg20b, Hmgcs1, Hnrnpk, Hp,
HSD3B, Hsd3b7, Hspe1, Idi1, Immt, Inpp5f, Insig2, Ip6k2, Ipo7, Isyna1, Itih3, Itih4, Itpa, Kdelr1, Klf15, Klkb1, Kynu, Lage3, Lamp2, Lamtor1, Lamtor2, Larp4b, Lcat, Lman1, LOC120101643,
LOC685548, Lrp11, Macroh2a1, Maf1, Mal2, Manba, Marchf6, Mat1a, Mbd3, Mbl1, Mdh2, Mpc1, Mpst, Mrfap1, Mrpl16, Mrpl43, Mrps12, Mrps24, Mrps25, Msrb1, Mtarc1, Mtarc2, Myadm, Ncln, Ndufa5,
Ndufb10, Nipsnap1, Nipsnap3a, Nr0b2, Nr1h4, Nr2f6, Nsun2, Nupr1, Osbpl9, Oxa1l, Pabir1, Pck1, Pdia3, Pdia4, Pdlim1, Pemt, Pgam1, Pggt1b, Plau, Plbd2, Plg, Plpp2, Pnpla2, Pnrc1, Pnrc2,
Ppa1, Ppm1a, Ppp1r3c, Ppp2r1b, Proc, Prodh1, Psma1, Psma4, Psma6, Psmb7, Psmc1, Psmc2, Psmc5, Psmd2, Psmd3, Psmd4, Psmd6, Psme2, Ptdss1, Pttg1ip, Pxmp4, Rack1, Rad23b, Rbp1, Rdh5,
Retsat, RGD1564906, RGD1565157, Rnasek, Rnf10, Rnf5, Rpl12, Rpl18, Rps10, Rps19, Sar1b, Sc5d, Sccpdh, Sdf2l1, Sec11a, Sephs2, Serpina10, Serpina3c, Serpina3n, Serpind1, Sh3gl1, Shfl, Sigmar1, Slc10a1, Slc17a5,
Slc25a20, Slc27a2, Slc2a2, Slc66a2, Slc6a13, Snx3, Sod1, Sorbs2, Spcs3, Spp2, Srd5a1, St3gal6, Stap2, Stard10, Stard7, Stbd1, Stmp1, Stradb, Stt3b, Sub1, Swi5, Tacr1, Tarbp2, Tars1, Tent2,
Tfam, Timm23, Timm8a1, Tm4sf4, Tmbim6, Tmem14c, Tmem205, Tmem97, Tnfaip1, Tob2, Tpp1, Tprg1l, Tram1, Trim28, Tsku, Tubb4b, Txnip, Ubl3, Ugdh, UGT1A6, Upb1, Urah, Urod, Vps25, Vtn,
Wbp1l, Wbp2, Wdr83os, Xylb, Yipf1, Yipf5, Ypel3, Ywhah, Zfand6, Zfp354a, Zfx

Down-regulated or lower (288):
Lrp1, Stmn1, Chpt1, Ndufs2, Dpp4, Capn15, Eci3, Pigr, Commd5, Eif2s1, Tgoln2, Ebpl, C4bpb, Clu, Cmbl, Ssx2ip, Fabp1, Nr1h3, Cyp3a23-3a1, Psme1, Hrg, Cox7b, Zc3h15-ps3, Nme2, Cxcl9,
Psmb3, Slpi, Rps8, Ghdc, Rnaset2, Mtor, Ddc, Mvk, Uqcrh, Fetub, Tcp1, Atp5f1a, Acat1, Sdhd, Gne, Mgst1, C3, Rps3a, Acadl, Bach1, Pecr, Aadat, Apoc1, Mvd, Nlgn2,
Ran, Dnpep, Psma5, Pgrmc1, Ccl6, Slc38a3, Sult2a1, Dnmt1, Cops9, Uso1, Oaf, Sult1e1, C18h18orf32, Napa, Stac3, Smpd1, Suclg1, Abat, Dpyd, Dus1l, Hmga2, Mag, Ntmt1, Akr1c14, Rpsa,
Hao2, Smap2, Kcna2, Rtcb, Maob, Rpl10a, Ang, Gjb1, Ppp4r3a, Pgk1, Myd88, Selenoh, Azgp1, Chmp5, Tsc22d1, Il2rb, Ndufv2, Abcc6, Pitpnb, Os9, Dlc1, Mrpl41, Ugt2b15, Lgals8, Ctbs,
Echs1, Use1, Eif2s2, Lipc, Cmc1, Hsd17b10, G6pc1, Fmo1, Hacl1, Acox1, Fam120a, Ciao2a, Rps6, Auh, Asic3, Fmo3, Psma2, Cfi, Ltap1, Snw1, Aox1, Mgat4b, Fbp1, Pon2, Prdx1,
Cdc50a, Hsbp1, Usp3, Chchd3, Hspa5, C1s, Pdcd2, Baat, Puf60, Rbis, Fabp7, Alb, Glod5, Churc1, Sdc2, Fasn, Sparc, Tpt1, Vps51, Smad5, Mrps35, Nit2, Fth1, Smim14, Tmem150a,
Tuba1b, Dusp2, Rpl6, Mrpl32, Isca1, Smpdl3a, Srsf5, Slc25a30, Ndufa3, RGD1561181, Pxmp2, Fam162a, Cyp4f6, Mtx2, Pccb, Tbca, Eif5, Popdc2, Emc2, Hspa8, Fbxw5, Osgin1, G0s2, Rpl32, Dstn,
Cd302, Nsdhl, Rab11a, Rpl10, Rpl39, Lactb2, Etfb, Phb2, Ugp2, Hsd17b2, Lamp1, Mrps5, Rps17, Sert1, Ldha, Nrep, Acss2, Aldh6a1, Zfp36l1, Acsl1, Fahd2a, Pbld1, Khk, Grhpr, C9,
Dnase1l3, Inhbe, Akap17a, Amfr, Pgap6, Glul, Ppcs, Pah, Slc22a18, Dhtkd1, Ces1c, Eif4a1, Cyp2e1, Selenop, Calm2, C1qa, Rpl29, Atp6v1c1, Ndfip1, Rida, Hsd17b6, Pon1, Clpp, Vps29, Cd74,
Kmo, Serping1, Mrpl28, Pts, Timm10, Perp, Rps15, Mrps23, Sult1a1, Rcl1, Comt, Clta, Hsd17b12, Sdcbp, P4hb, Eef1b2, Cul3, Ube2b, C1galt1c1, Cxcl12, Hdip1, SULT1C1, Rbm8a, Mgat3, Hadhb,
Mrpl30, RT1-Da, Acads, Babam2, Ndufb8, Rab5if, Crot, Enpp3, Fcna, Hmgcr, Cstb, Dnajc15, Aldh3a2, Serp1, Rnase4, Pklr, Map2k5, Id2, Copb2, Rps11, Atp5f1c, Isca2, Cyp3a18, Slc25a25, Apoe,
Atp5mc2, Sdhb, Fgb, Psmb4, Sec63, Vkorc1, Atp5mf, Nfe2l2, Nit1, Serpina3m, Echdc2, Insyn1, Gbe1
